# Fumaric acid_COLO 205

Organism: Homo sapiens
Source: Harmonizome dataset Tahoe Therapeutics Tahoe 100M Perturbation Atlas
Set type: drug perturbation
Association: gene-drug perturbation associations by differential expression of gene following drug perturbation
Measurement: gene expression by RNA-seq

Fumaric acid perturbation in COLO 205 cell line (Tahoe Therapeutics)

Increased expression (100):
- MYH9 (myosin heavy chain 9)
- ARGLU1 (arginine and glutamate rich 1)
- SRRM2 (serine/arginine repetitive matrix 2)
- HLA-B (major histocompatibility complex, class I, B)
- MLPH (melanophilin)
- HSP90B1 (heat shock protein 90 beta family member 1)
- PHF3 (PHD finger protein 3)
- LOC112694756 (uncharaterized LOC112694756)
- CALR (calreticulin)
- VEGFA (vascular endothelial growth factor A)
- EEF2 (eukaryotic translation elongation factor 2)
- DSCAM (DS cell adhesion molecule)
- DSPP (dentin sialophosphoprotein)
- APOL2 (apolipoprotein L2)
- APOL1 (apolipoprotein L1)
- SMAD3 (SMAD family member 3)
- GNPDA1 (glucosamine-6-phosphate deaminase 1)
- NDRG1 (N-myc downstream regulated 1)
- HLA-C (major histocompatibility complex, class I, C)
- LUC7L3 (LUC7 like 3 pre-mRNA splicing factor)
- ARHGEF10L (Rho guanine nucleotide exchange factor 10 like)
- HNRNPA2B1 (heterogeneous nuclear ribonucleoprotein A2/B1)
- DHRS3 (dehydrogenase/reductase 3)
- HNRNPA1 (heterogeneous nuclear ribonucleoprotein A1)
- NCOR2 (nuclear receptor corepressor 2)
- PTPRF (protein tyrosine phosphatase receptor type F)
- DNAJC15 (DnaJ heat shock protein family (Hsp40) member C15)
- IFNGR1 (interferon gamma receptor 1)
- NONO (non-POU domain containing octamer binding)
- OARD1 (O-acyl-ADP-ribose deacylase 1)
- STYXL2 (serine/threonine/tyrosine interacting like 2)
- SPTBN1 (spectrin beta, non-erythrocytic 1)
- PCK1 (phosphoenolpyruvate carboxykinase 1)
- ZMYND8 (zinc finger MYND-type containing 8)
- CGN (cingulin)
- SF3B1 (splicing factor 3b subunit 1)
- BHLHE40 (basic helix-loop-helix family member e40)
- GIGYF2 (GRB10 interacting GYF protein 2)
- RPS6 (ribosomal protein S6)
- MINK1 (misshapen like kinase 1)
- HNRNPU (heterogeneous nuclear ribonucleoprotein U)
- RPL35A (ribosomal protein L35a)
- HDAC4 (histone deacetylase 4)
- EFHD2 (EF-hand domain family member D2)
- PFKP (phosphofructokinase, platelet)
- ERCC5 (ERCC excision repair 5, endonuclease)
- SH3PXD2A (SH3 and PX domains 2A)
- RPL23 (ribosomal protein L23)
- OAS1 (2'-5'-oligoadenylate synthetase 1)
- RPL37 (ribosomal protein L37)
- FAT1 (FAT atypical cadherin 1)
- TUFT1 (tuftelin 1)
- PRRC2C (proline rich coiled-coil 2C)
- SLC2A1 (solute carrier family 2 member 1)
- BICRAL (BICRA like chromatin remodeling complex associated protein)
- EIF1 (eukaryotic translation initiation factor 1)
- GOLGA2 (golgin A2)
- NIBAN2 (niban apoptosis regulator 2)
- HSP90AB1 (heat shock protein 90 alpha family class B member 1)
- CNBP (CCHC-type zinc finger nucleic acid binding protein)
- ADAR (adenosine deaminase RNA specific)
- RNF43 (ring finger protein 43)
- IGF1R (insulin like growth factor 1 receptor)
- CTNND1 (catenin delta 1)
- APP (amyloid beta precursor protein)
- MPRIP (myosin phosphatase Rho interacting protein)
- RPL13A (ribosomal protein L13a)
- HLA-A (major histocompatibility complex, class I, A)
- B4GALT5 (beta-1,4-galactosyltransferase 5)
- RPL4 (ribosomal protein L4)
- RPL37A (ribosomal protein L37a)
- EPCAM (epithelial cell adhesion molecule)
- PFKFB3 (6-phosphofructo-2-kinase/fructose-2,6-biphosphatase 3)
- EIF4B (eukaryotic translation initiation factor 4B)
- SUPT5H (SPT5 homolog, DSIF elongation factor subunit)
- DDX23 (DEAD-box helicase 23)
- SHB (SH2 domain containing adaptor protein B)
- TNIP1 (TNFAIP3 interacting protein 1)
- CDK5RAP3 (CDK5 regulatory subunit associated protein 3)
- RPL11 (ribosomal protein L11)
- SET (SET nuclear proto-oncogene)
- KRT18 (keratin 18)
- SLK (STE20 like kinase)
- SUPT6H (SPT6 homolog, histone chaperone and transcription elongation factor)
- SFTPA2 (surfactant protein A2)
- CMIP (c-Maf inducing protein)
- EIF4H (eukaryotic translation initiation factor 4H)
- KIF16B (kinesin family member 16B)
- ZC3H13 (zinc finger CCCH-type containing 13)
- PNPLA7 (patatin like domain 7, lysophospholipase)
- ANXA11 (annexin A11)
- RRBP1 (ribosome binding protein 1)
- OGA (O-GlcNAcase)
- SEMA4B (semaphorin 4B)
- HNRNPH1 (heterogeneous nuclear ribonucleoprotein H1)
- DNM2 (dynamin 2)
- MYO18A (myosin XVIIIA)
- NCOA3 (nuclear receptor coactivator 3)
- SDC4 (syndecan 4)
- TMED2 (transmembrane p24 trafficking protein 2)

Decreased expression (100):
GAPDH MACC1 ERBIN PERP FNDC3B EPS8 PDIA3 ANXA2 LOC102724023 DNAJC3 EGR1 GMDS EPSTI1 P4HB FNDC3A CCNL1 SEC31A VCL GCLC HSPA5 FNIP1 XAF1 ANKHD1 YWHAZ ZNF292
TJP1 POTEF MYO1E SP100 EFNB2 FOS LYZ ABLIM1 SLC12A2 PTBP3 UFM1 LMO7 PABPC1 UBC AREG HCN1 RHOBTB3 N4BP2L2 PCCA ZFP36L1 VMP1 ERO1A ZBTB20 TXNIP RAB7A
LCN2 STS SPDYA S100A10 PRKCA ARHGAP26 BLZF1 ZCCHC7 RUNX1 INTS6 BCLAF1 TRIM2 CTNNB1 HM13 NCOA7 DLG1 HMGCS1 PHLDA1 RIGI AKAP13 SEC24A ARID4B RSAD2 NT5C3A C6orf132
PLSCR1 ERN1 AP3B1 ALCAM RAB10 TSC22D2 MX2 RABGAP1L NAALADL2 SLC38A2 RAB11FIP1 MAGT1 KLF6 ZSWIM6 TFG ETV6 KDM2A DSTN MED13 LIPH SETD5 CATSPERB CCNI CHST11 IARS1
